Set: MSI1
Species: Homo sapiens
Database: Harmonizome dataset CM4AI KOLF21J CRISPRi Gene Perturbation Atlas
Description: musashi RNA-binding protein 1. This gene encodes a protein containing two conserved tandem RNA recognition motifs. Similar proteins in other species function as RNA-binding proteins and play central roles in posttranscriptional gene regulation. Expression of this gene has been correlated with the grade of the malignancy and proliferative activity in gliomas and melanomas. A pseudogene for this gene is located on chromosome 11q13. [provided by RefSeq, Jul 2008] (NCBI Entrez Gene Database, 4440)
Set type: gene perturbation
Association: gene-gene perturbation associations by differential expression of gene A following perturbation of gene B
Measurement: gene expression by RNA-seq

Increased expression (246):
CYP2A6 ACSBG2 ISL1 OR3A1 TEX12 ZP2 THBD GARIN6 TEKT2 SLC7A13 MUSK APBB1IP EBF2 CLEC4C AANAT PTGER2 DPPA3 ARL5C H2BK1 PRDM6 TMPRSS11A TSPAN19 PITX3 TMEM132C TREML2
AVP SAA1 PGLYRP2 TLR1 TMPRSS13 TMEM121 ZAR1L TCP11 C4BPA FCAR MUC5B RLN3 BHLHA9 GALR2 CLEC14A CFAP54 KIAA1755 NMUR2 PRR29 OIT3 AMY2A RPEL1 EXOC3L4 TWIST1 SH3TC2
PSD2 CPLX3 CLDN22 CREB3L3 GLIPR1L2 CPB2 SLC28A3 MAGEB3 DDX43 PRSS41 PDIA2 KNG1 FBXL8 SLC26A1 GPR55 DMP1 REG4 FOLR1 PCDHA3 ACTL10 NTRK2 RS1 ARHGDIB FPR2 CLEC19A
LRRC14B SGPP2 GOLGA7B CXCL16 GMFG TRPV5 AVPR2 SLC26A11 C16orf82 CATSPER1 GRIA2 LIX1 SLC30A4 SIGLEC8 SLC22A13 FFAR4 TMEM100 CDKN2B MAL ELAVL4 KLK15 ZC3H11D PRDM9 COXFA4L3 P2RX6
ISL2 DUSP29 RTL5 VWA3A AGXT2 PCDHGA3 CCDC27 COX6A2 MAGEE2 TRADD FAM177B CALHM3 CAMK2A C8A PRR35 CPHXL CATSPERH TEX29 SFTA2 CXorf58 FAM90A12 LMX1B IL25 KCNA5 DRC5
TYR CIMIP2A ORM2 HMGB4 CIMIP2C SIGLEC11 TPPP3 ITGB2 RNASE11 ACE2 TOPAZ1 KIF4B CARD6 SPATA22 VSIG8 NR2E1 SLITRK2 POTEF FUT5 FGF17 FGR AQP1 CSAG1 ITPKA TRPM2
LTA FCN1 ONECUT3 C2orf66 RGS13 OR6F1 RAG1 TREX2 UBQLN3 SQOR H1-6 RFPL1 CLPS RPA4 VAX2 SMIM22 GP1BA ABO ACADL SPDYE2B CSMD3 CLEC2A CDH17 SCRN2 PTPN22
ALDOC VAC14 KDM7A DACH1 ZNF586 TIMP2 ZNF83 IPPK OTX2 THADA GLS2 CCL2 SCFD1 VMO1 MACIR CETN2 SCD5 TMEM260 OSBPL10 ATP5F1A C12orf76 ADAP2 ERVV-2 MUCL3 DAND5
LDHC C17orf75 ARID2 ULK2 ADGRB3 TPM4 MRPS30 SLC2A7 PPP1R21 ZSCAN9 MICALL2 TEFM XYLT1 SLC1A5 PLCG2 SLC5A11 ADIRF TMEM255A OR14A16 OPRL1 FGF23 DUSP8 STRIT1 GLOD4 CREB3L1
HRH1 SLC25A15 SORCS3 MMP16 ZFAND2B SORCS2 CEP57 TBC1D30 CARF SNRPG AHCYL2 NUCB1 COX14 GPAA1 RIPK4 MLF2 MRPS5 SERPING1 MSH4 MTRR CIZ1

Decreased expression (101):
NRIP2, SPHK1, ANKRD53, MC1R, TEX53, SHISA8, CD164, CCDC13, KLHL6, TMIE, ZMYND15, IZUMO3, MTCL3, P2RY6, MST1, CLCNKA, ZNF843, FNDC7, TMEM275, LRRC8C-DT, TMT1B, CNR2, GPR20, IDO2, AKR7A3,
RAMACL, GLYATL1B, VAV1, EXPH5, AOAH, RNASE1, MARK4, SEMA6C, ELAC2, KCTD5, ASH2L, PNMA6A, PROKR1, GABRA2, MLH3, TMEM229A, FAM149B1, PLA2G2A, PPFIA3, NBPF1, GNS, FOXK1, POGZ, LINC02798, ENPP3,
LRIG2, DUSP6, BTRC, RPL36AL, HHLA1, RAB30, NCK2, CDPF1, NELL1, HLA-DMB, CFAP410, PTPN5, GOLGA7, ZFR, CUBN, POGLUT2, NAP1L4, SLFN13, DPY30, TSC22D4, DCAF11, VSIG10, BTBD6, RAB29, ARHGAP33,
DLGAP2, SLC39A9, ZFYVE21, ABCB7, GRIK1, SH2D4A, ST6GAL2, PTPRR, LSS, CNOT1, ESYT1, GTF3C3, UNC5A, ATP6AP2, ME3, TRAF6, EIF4ENIF1, KDM2A, CLASRP, PIK3C3, SLC16A13, CLVS2, POM121C, YARS1, HAUS4,
ZC3H8
